Organism: Homo sapiens
Source: Enrichr library LINCS L1000 Chem Pert
Set type: genes differentially expressed after treatment with a drug or compound
Resource: https://clue.io/

Up-regulated or higher (37):
ACO2, ADGRB1, ARMCX6, BABAM2, BAHD1, BMP8B, CAPNS1, CD55, CDC14A, CDK16, CIB2, DNAJC6, DUSP26, FAM120A, FKBP14, GPATCH8, IDH2, LPAR2, NCAPD2, PRDM16, PTGDR, SNX13, SNX7, TIMELESS, UTP25,
WDR26, ZNF783, ZNF787, ZNF79, ZNF839, ZNHIT2, ZNHIT3, ZNHIT6, ZP2, ZPBP, ZRSR2, ZSCAN12

Down-regulated or lower (42):
ASPH, CCL5, TMEM230, HUS1, NRIP1, NBR1, MEIS3P1, ZNF821, CEP135, COL6A1, UCP3, ZNF83, CRY2, DHDDS, DKFZP434A062, NSUN6, LCN2, CTNNAL1, APMAP, SYNRG, NOX4, CDC14B, MVB12B, FAS, BTF3P11,
HMOX1, CXCR5, CASP1, PRKCI, NCR3, NR4A2, SPIDR, HLA-DRA, PTMA, MAP2K2, ENPP1, KAZALD1, MTCL1, IL17RC, TAFAZZIN, MTHFD2, ARL2BP

Set: CPC018 NPC 24H-catechin pentabenzoate-10.0
